CRCGN014_HEPG2_24H:A11
Homo sapiens, Harmonizome dataset Carcinogenome Chemical Perturbation Carcinogenicity Signatures

metronidazole 41.0 um perturbation at 24 h in HEPG2 (Carcinogenome)

Set type: small molecule perturbation
Association: gene-small molecule perturbation associations by differential expression of gene following small molecule perturbation
Measurement: gene expression by L1000 assay

Increased expression (44):
MLLT11, GPER1, INPP4B, STK10, PIH1D1, ATP11B, E2F2, SNAP25, CXCL2, STIMATE, ANO1, PLSCR1, PAF1, NUDT9, VPS28, TGFB3, RRAGA, NOTCH1, TIMM17B, CCDC92, MYLK, BACE2, TPD52L2, CAPN1, RSF1,
SYNE2, PARP2, RPP38, MSRA, PNKP, DENND2D, SATB1, CALCB, RXYLT1, XPNPEP1, C2CD2, INTS3, PPIC, BZW2, CILP, HPS4, NFATC4, MNAT1, ADGRG2

Decreased expression (39):
CNDP2 PCNA HAT1 DHRS7 LDHD CD320 NGRN IARS2 NVL CCNB2 COPS7A DNM1L PPP2R3C ITGAE RFC2 DDX3Y NCK1 SNX11 SLC35A1 PPP2R5E NOP2 HERPUD1 STUB1 UGDH GTPBP8
RPS4Y1 EGF SLC7A5 PEG10 OXA1L DNAJA3 YTHDF1 FASTKD1 TIMM9 ZNF586 AQP3 TNFRSF21 DFFA IFT57
